# BCI-hydrochloride

Organism: Homo sapiens
Source: Enrichr library LINCS L1000 Chem Pert Consensus Sigs
Set type: genes differentially expressed after treatment with a drug or compound
Resource: https://maayanlab.cloud/sigcom-lincs/#/Download

Up-regulated or higher (246):
SPRR2B, DNM1L, RND3, DUSP5, CYP1B1, SLC2A1, ATG101, GLRX2, FOSL2, UFD1, MT1M, LEF1, SLC3A2, HSPH1, HMOX1, PIR, PGD, CHIC2, ELANE, GADD45B, CAPN2, RIT1, UBB, LMO4, JMJD6,
HTATIP2, HLA-DQA1, MICB, TRIB1, ATP2B1, RGS2, COL6A2, MAP3K5, RTCA, KLF6, KRT6A, CBR3, WSB2, F13A1, IL10RA, STIP1, CCR2, ARC, CHST11, HSPA6, GPRC5A, CD55, UPP1, CXCL8, FOSL1,
MAP7, CTH, MS4A6A, FCER1A, SERPINB1, BMP7, NR4A1, SMAGP, EIF2AK3, ASNS, GABARAPL1, DNAJB1, GADD45A, RSRC2, SLC7A11, STX18, JUNB, ANXA5, ABHD4, RAD23B, SOCS3, DNAJA1, AKR1C1, NEU1, PELI1,
ZFP36, ABHD3, S100A7, ATF3, RABEP2, CHORDC1, TMEM176B, MAP1LC3B, HSPD1, DENND1B, DLC1, SEL1L3, MAFB, STX3, IFRD1, RHOB, CENPU, TXNRD1, PHLDA2, ADAMTS1, GABPB1, PSMD14, PLA2G2A, SPRR3, TSC22D2,
SFN, ABCB6, MLLT11, PEA15, MAFF, SERPINH1, CDKN1A, YRDC, CSRP1, CASP4, IER5, BCL2L13, HSPA8, DDIT3, EEF1A2, ME1, TACC2, ARPC3, TUFT1, MICALL1, ALDH1A3, AKAP9, SOAT1, DNAJB4, S100A9,
SLC20A1, AKR1B10, DUSP2, TEX10, PHLDA1, HSPB8, MTMR2, TDO2, ZEB2, BIN1, IER2, DUSP1, NKX3-1, HBEGF, RTN4, CTSL, NAMPT, MTHFD2, FHL2, EGR3, ADCY7, FOS, CACYBP, LCN2, RHCG,
TNFRSF12A, ZNF394, COTL1, SLC7A5, TUBB2A, EMP1, HSPA4L, ELF4, TGFA, FOSB, NT5C2, MCL1, GLRX3, FGL2, JMJD1C, BTG1, KLK6, ECM1, HSPA5, COQ10B, LIF, PMAIP1, CLDN4, PSMD11, SORBS2,
JUN, S100P, COL9A3, SIK1, S100A10, CKS2, EGR1, P4HA2, ELL2, TCP1, UGDH, TLR4, S100A11, KLF2, ARG2, MRPL18, S100A8, CHAC1, CRYAB, PXDC1, ODR4, PTGER4, POPDC3, APOD, HSPE1,
SUCO, SPR, TGFBI, ZC3H12A, GEM, FKBP11, KCTD5, IL6, ARHGEF2, TMEM268, TLK2, GAREM1, KCMF1, RNF13, MYO1E, HSPA1A, HERPUD1, PPP1R15A, SERPINB8, PKP1, HSP90AB1, HBD, ODC1, DDIT4, ALDH3A1,
GULP1, AKR1C2, DSG3, CYB5R1, GCLM, DOCK10, KLF4, RND1, ACTR3, BAG3, MSLN, NR4A2, EGR2, NR0B1, SASH1, ADM, PDLIM5, GOLT1B, HSPB1, AQP3, VAMP8

Down-regulated or lower (246):
ABCD3, ACKR3, ACP6, ACSF2, ACTA2, ACTG2, ADD3, ADH5, AGRN, AKAP1, ALDH6A1, ALOX5, ANOS1, AP3S1, APMAP, AQP1, ARHGAP29, ARHGDIB, ARL3, ARMCX2, ASB13, ATXN7L3B, AURKB, AUTS2, B4GAT1,
BAD, BIRC5, BRD3OS, BST2, BTBD3, BUB1, C3, CA12, CALD1, CAMK2N1, CASP2, CCL20, CCNA2, CCND1, CCNF, CCNG1, CDCA4, CDH1, CDKN1B, CEACAM1, CETN2, CHI3L1, CLIC5, CLK2, COASY,
COL1A2, COL4A5, CP, CPS1, CRABP2, CRIP1, CRIP2, CX3CL1, CXADR, CYBRD1, CYFIP2, CYP4B1, DAG1, DAPK1, DCPH1, DDHD2, DEPDC1, DGLUCY, DHCR24, DHRS1, DHRS2, DIP2C, DLGAP5, DMD, E2F5,
EFEMP1, EHF, EIF1AY, EIF5A, ENPP4, ESR1, FARP1, FBN2, FBXO5, FCGBP, FGFR3, FOXN3, FTO, FUBP1, GAA, GAS1, GINS1, GJA1, GOLGA8A, GOLGA8H, GPC4, GPX4, GREM1, GSPT2, HACD3,
HDAC6, HLF, HLTF, HMG20B, HPGD, ICMT, IFI44, IFI44L, IFI6, IFIT1, IFITM1, IFITM2, IFRD2, IFT57, IKZF1, INSR, IQGAP2, IRS1, ISG15, KIF20A, KLHDC2, LAGE3, LAMB2, LANCL1, LGALS3BP,
LIG1, LMO3, LOX, LPCAT1, LRRC17, LTA4H, LTBP1, LYPLA1, LZTFL1, MACF1, MARCKSL1, MLEC, MMD, MME, MN1, MST1, MTUS1, MXRA5, MYH10, MYLK, MYO5C, MYRF, NAT1, NAV2, NEBL,
NFIB, NFKBIA, NHERF1, NME5, NR2F1, NTS, OLFM1, OLFM4, OPHN1, PAN2, PBX1, PCNA, PEBP1, PEG10, PER3, PEX11B, PIK3R1, PILRB, PIP, PIP4K2B, PKP4, PLAAT4, PLXNB1, PNN, PODXL,
POLR2L, POSTN, POU4F1, PPOX, PPP2R5C, PRKAR2B, PTGS1, PXDN, RCN2, REG3A, RGS13, RIDA, RPA3, RPS4Y1, RPS6KA2, SALL2, SCD5, SCML1, SELENBP1, SELENOP, SELENOW, SEMA3F, SEMA6A, SEPHS1, SIVA1,
SKP1, SLC26A3, SLC35E2B, SLC4A4, SORL1, SOX4, SPARC, SRD5A1, SRSF1, SSBP2, SSX2IP, ST6GAL1, STAP2, SULT1C2, SYBU, SYNDIG1, TARDBP, TBC1D16, TCFL5, TCIM, TFPI2, TIMM9, TKTL1, TMC5, TMEM164,
TMEM50B, TMPRSS3, TMT1A, TNS3, TOP2A, TOX, TPM2, TRIM22, TSPAN4, TUBA1A, UBR7, UGT2B28, VPS16, VTCN1, XPC, ZBED5, ZBTB18, ZDHHC11, ZMYM3, ZNF264, ZNF587
